BRD-K76907295_VU0418947-2_PC3_24.0_h_10.0_um
Homo sapiens, Harmonizome dataset LINCS L1000 CMAP Signatures of Differentially Expressed Genes for Small Molecules

Set type: small molecule perturbation
Association: gene-small molecule associations by differential expression of gene following small molecule perturbation
Measurement: gene expression by L1000 assay

Increased expression (146):
- 1060P11.3
- ABCG2 (ATP binding cassette subfamily G member 2 (JR blood group))
- ADAMTS5 (ADAM metallopeptidase with thrombospondin type 1 motif 5)
- ARMCX3 (armadillo repeat containing X-linked 3)
- ATF3 (activating transcription factor 3)
- ATF4 (activating transcription factor 4)
- ATG12 (autophagy related 12)
- BACH1 (BTB domain and CNC homolog 1)
- BAMBI (BMP and activin membrane bound inhibitor)
- BNIP3L (BCL2 interacting protein 3 like)
- BSG (basigin (Ok blood group))
- BTG1 (BTG anti-proliferation factor 1)
- CA2 (carbonic anhydrase 2)
- CADM1 (cell adhesion molecule 1)
- CBLB (Cbl proto-oncogene B)
- CD24 (CD24 molecule)
- CD55 (CD55 molecule (Cromer blood group))
- CD9 (CD9 molecule)
- CDKN1A (cyclin dependent kinase inhibitor 1A)
- CEACAM7 (CEA cell adhesion molecule 7)
- CES1 (carboxylesterase 1)
- CHAC1 (ChaC glutathione specific gamma-glutamylcyclotransferase 1)
- CLDND1 (claudin domain containing 1)
- COL11A1 (collagen type XI alpha 1 chain)
- COL9A3 (collagen type IX alpha 3 chain)
- COXFA4L2 (cytochrome c oxidase hypoxia associated subunit FA4L2)
- CSRP1 (cysteine and glycine rich protein 1)
- CSRP2 (cysteine and glycine rich protein 2)
- CXADR (CXADR cell adhesion molecule)
- DDIT3 (DNA damage inducible transcript 3)
- DDIT4 (DNA damage inducible transcript 4)
- DNAJB6 (DnaJ heat shock protein family (Hsp40) member B6)
- DSC2 (desmocollin 2)
- DUSP1 (dual specificity phosphatase 1)
- EFNA1 (ephrin A1)
- EGFR (epidermal growth factor receptor)
- EGLN3 (egl-9 family hypoxia inducible factor 3)
- EMP1 (epithelial membrane protein 1)
- ENTPD1 (ectonucleoside triphosphate diphosphohydrolase 1)
- ERO1A (endoplasmic reticulum oxidoreductase 1 alpha)
- ERP44 (endoplasmic reticulum protein 44)
- F11R (F11 receptor)
- FEZ1 (fasciculation and elongation protein zeta 1)
- FGFR2 (fibroblast growth factor receptor 2)
- GADD45B (growth arrest and DNA damage inducible beta)
- GLA (galactosidase alpha)
- GLIPR1 (GLI pathogenesis related 1)
- GLRX (glutaredoxin)
- GOLM1 (golgi membrane protein 1)
- GPR137B (G protein-coupled receptor 137B)
- GPRC5A (G protein-coupled receptor class C group 5 member A)
- GRB10 (growth factor receptor bound protein 10)
- GTPBP2 (GTP binding protein 2)
- HBEGF (heparin binding EGF like growth factor)
- HBP1 (HMG-box transcription factor 1)
- HECA (HECA ribonucleoprotein granule regulator)
- HEPH (hephaestin)
- HILPDA (hypoxia inducible lipid droplet associated)
- HK2 (hexokinase 2)
- HMOX1 (heme oxygenase 1)
- IFI27 (interferon alpha inducible protein 27)
- IFI6 (interferon alpha inducible protein 6)
- IGF2BP3 (insulin like growth factor 2 mRNA binding protein 3)
- IGFBP3 (insulin like growth factor binding protein 3)
- IGFBP5 (insulin like growth factor binding protein 5)
- IGSF3 (immunoglobulin superfamily member 3)
- INHBA (inhibin subunit beta A)
- IRF7 (interferon regulatory factor 7)
- ISG15 (ISG15 ubiquitin like modifier)
- ISG20 (interferon stimulated exonuclease gene 20)
- ITM2C (integral membrane protein 2C)
- KCNK1 (potassium two pore domain channel subfamily K member 1)
- KDM3A (lysine demethylase 3A)
- KDM6A (lysine demethylase 6A)
- KLF4 (KLF transcription factor 4)
- KLHL24 (kelch like family member 24)
- KRT6B (keratin 6B)
- LAMP2 (lysosome associated membrane protein 2)
- LRP4 (LDL receptor related protein 4)
- MAFF (MAF bZIP transcription factor F)
- MAP1LC3B (microtubule associated protein 1 light chain 3 beta)
- MIR22HG (MIR22 host gene)
- MSX2 (msh homeobox 2)
- MT1M (metallothionein 1M)
- MX1 (MX dynamin like GTPase 1)
- MXI1 (MAX interactor 1, dimerization protein)
- NDRG1 (N-myc downstream regulated 1)
- NLRP2 (NLR family pyrin domain containing 2)
- NR4A3 (nuclear receptor subfamily 4 group A member 3)
- NUPR1 (nuclear protein 1, transcriptional regulator)
- NXN (nucleoredoxin)
- OPN3 (opsin 3)
- OSER1 (oxidative stress responsive serine rich 1)
- P3H2 (prolyl 3-hydroxylase 2)
- P4HA1 (prolyl 4-hydroxylase subunit alpha 1)
- P4HA2 (prolyl 4-hydroxylase subunit alpha 2)
- PALLD (palladin, cytoskeletal associated protein)
- PBXIP1 (PBX homeobox interacting protein 1)
- PCSK5 (proprotein convertase subtilisin/kexin type 5)
- PDGFA (platelet derived growth factor subunit A)
- PERP (p53 apoptosis effector related to PMP22)
- PFKFB3 (6-phosphofructo-2-kinase/fructose-2,6-biphosphatase 3)
- PI3 (peptidase inhibitor 3)
- PLAUR (plasminogen activator, urokinase receptor)
- PLK2 (polo like kinase 2)
- PLOD2 (procollagen-lysine,2-oxoglutarate 5-dioxygenase 2)
- PMAIP1 (phorbol-12-myristate-13-acetate-induced protein 1)
- PPARD (peroxisome proliferator activated receptor delta)
- PPP1R3C (protein phosphatase 1 regulatory subunit 3C)
- PRSS8 (serine protease 8)
- PTHLH (parathyroid hormone like hormone)
- PTN (pleiotrophin)
- RAB11FIP1 (RAB11 family interacting protein 1)
- RAB9A (RAB9A, member RAS oncogene family)
- RCBTB2 (RCC1 and BTB domain containing protein 2)
- RGCC (regulator of cell cycle)
- RIOK3 (RIO kinase 3)
- S100P (S100 calcium binding protein P)
- SEC24A (SEC24 homolog A, COPII component)
- SEMA3C (semaphorin 3C)
- SERINC5 (serine incorporator 5)
- SERTAD2 (SERTA domain containing 2)
- SH3BGRL (SH3 domain binding glutamate rich protein like)
- SLC1A1 (solute carrier family 1 member 1)
- SLC2A1 (solute carrier family 2 member 1)
- SLC38A1 (solute carrier family 38 member 1)
- SLC7A11 (solute carrier family 7 member 11)
- SLPI (secretory leukocyte peptidase inhibitor)
- SOX4 (SRY-box transcription factor 4)
- SPAG9 (sperm associated antigen 9)
- SPINT1 (serine peptidase inhibitor, Kunitz type 1)
- STC1 (stanniocalcin 1)
- STC2 (stanniocalcin 2)
- STK17A (serine/threonine kinase 17a)
- TFF3 (trefoil factor 3)
- TGFA (transforming growth factor alpha)
- TIMP3 (TIMP metallopeptidase inhibitor 3)
- TMBIM1 (transmembrane BAX inhibitor motif containing 1)
- TMSB15A (thymosin beta 15A)
- TP53BP2 (tumor protein p53 binding protein 2)
- TPP1 (tripeptidyl peptidase 1)
- TRIM2 (tripartite motif containing 2)
- TUFT1 (tuftelin 1)
- VEGFA (vascular endothelial growth factor A)
- VGLL4 (vestigial like family member 4)
- XIST (X inactive specific transcript)

Decreased expression (102):
ABCE1, ACAT1, ALDH1A1, ANP32A, ASRGL1, AURKA, BIRC5, BUB1, C1QBP, CADPS2, CCL19, CCNA2, CCNB2, CDC20, CDK1, CDK4, CDKN3, CENPA, CIT, CLDN10, CRYZ, CSE1L, CTPS1, CXCL9, CYP4B1,
DBF4, DDX3Y, DICER1, DKC1, DLGAP5, DPYD, EFEMP1, EIF1AY, EIF5A, ETFB, FABP5, FAM30A, G0S2, GTPBP8, HADH, HLA-DQA1, HSPA8, HSPD1, IARS2, IFRD2, IGFBP4, IMPDH2, KARS1, KDM5D, KIF2C,
KPNA2, LOXL1, MAD2L1, MKI67, MRPL12, MRPL3, MTHFD1, MYCBP, NCAPH, NIPSNAP1, NPM3, NUP37, ODC1, PARP1, PBK, POLE2, PRMT1, PSMB8, PSMG1, PTTG1, QDPR, RIOX1, RPS11, RPS4Y1, RRP1B,
RRS1, SNRPF, SORD, SRM, SRSF7, STEAP3, SUCLG2, TARP, TFPI2, TGFBR2, TIMELESS, TMEM97, TMPO, TOP2A, TRIB2, TSEN2, TSPAN8, TSPYL5, TTC27, TUBB, UBE2C, UBE2S, UNG, URI1, VRK1,
WT1, ZWINT
